CPC004 VCAP 24H-indirubin-3?-monoxime-10.0
Homo sapiens, Enrichr library LINCS L1000 Chem Pert

Set type: genes differentially expressed after treatment with a drug or compound
Resource: https://clue.io/

Up-regulated or higher (14):
- CRTC3 (CREB regulated transcription coactivator 3)
- SPPL2B (signal peptide peptidase like 2B)
- CRY2 (cryptochrome circadian regulator 2)
- SLC30A10 (solute carrier family 30 member 10)
- SLC38A6 (solute carrier family 38 member 6)
- SQLE (squalene epoxidase)
- PODXL (podocalyxin like)
- SNAPC3 (small nuclear RNA activating complex polypeptide 3)
- CLCNKB (chloride voltage-gated channel Kb)
- RPL31 (ribosomal protein L31)
- RFPL2 (ret finger protein like 2)
- POLR3F (RNA polymerase III subunit F)
- CA5BP1 (carbonic anhydrase 5B pseudogene 1)
- RRP12 (ribosomal RNA processing 12 homolog)

Down-regulated or lower (7):
ACKR4, AGPAT2, BCAR3, CNOT6, LSM14A, ME2, ZNF83
